Gene list: GSE157383 0 V 1 ABEMACICLIB HUMAN
Species: Homo sapiens
Database: Enrichr library RummaGEO DrugPerturbations 2025
Study: GSE157383
Set type: genes differentially expressed after treatment with a drug or compound
Resource: https://rummageo.com/

Up-regulated or higher (1266):
KAT2B, PCDHA2, DYNLL2, ADAMTS19, ORAI3, AMDHD2, MGAT5, SPESP1, RHOB, CDH12, KCNJ11, CYB561, OSBPL7, SYK, OPRD1, MAPK10, CDIPT, ATXN7L3B, GASK1B, NKX3-2, ARRDC4, CGREF1, TFF3, UQCC1, BEX5,
EEIG1, MATK, GPHN, GRIK4, NTSR1, KCNQ2, GRIPAP1, SRGAP2, ARSD, GID8, CTHRC1, MUC20, MMP17, EPB41L5, SLC66A3, BEGAIN, OSBPL2, SLC39A1, ADAMTS9, KIF12, TMEM121, CERCAM, HNF4G, LEF1, PFDN4,
SHTN1, CERS2, P4HB, NUDT16L1, SSTR3, NRBP1, PI4KB, RPL30, LRP3, SH3GLB2, SLC19A2, H2AJ, CAMK2B, THSD4, KIF16B, LGALS8, JMJD8, NMRAL1, ABAT, NPEPPS, HS3ST5, TANC2, PAX9, TMEM263, KCNMB4,
ONECUT1, DSCAM, DYNC2H1, C14orf132, CHIC1, CADM1, TRIM25, EMP2, DENND6B, OGFR, TRPC6, SELENOM, COMT, XG, MRPL24, KIF21A, ANOS1, CRACDL, AOX1, DOK1, CORO7-PAM16, SDK1, SYNPO2, GAS6, KAZALD1,
CLPSL1, SUCO, CA12, PCDHA7, RMND1, GNAZ, LRRC73, NME4, SULF2, MAPK6, COL9A3, PTPRQ, RAB22A, TMEM164, AK3, TMEM86A, NEK6, PITPNA, CC2D2A, MTMR14, PCDHGA2, FZR1, PPM1K, SLIT2, BNIP3,
IGF1R, CACNA1H, PTPRE, PCDHA4, CRIP2, SYAP1, MYRIP, RHBDF1, OSGIN1, PNMA1, PCBP3, CDK5RAP3, CNGB3, IFT140, TMOD2, HOXD8, DHRS2, PCDHA1, ATP6V1G1, ANGPT1, STS, MANBA, HDGFL3, GNAS, CHST15,
DCAF7, RRM2B, SLC38A10, TMEM163, KCNF1, SGSH, HSPB8, RAB9B, ZNF618, HOXB6, AMZ1, CRLF1, PBDC1, HRNR, BPTF, DECR1, ZBED1, ABTB3, PRDX1, DMRTA1, MYEF2, RAB36, ZNF486, FOXA1, PLA2G15,
SERINC2, DNAJA4, SP8, MSI2, CLDN3, SEZ6L2, RET, CHRD, VMP1, PDE3B, NXPE3, INKA2, THTPA, APLP1, IGF2, RTL6, KCTD17, CEP112, UGDH, RTN1, CD2BP2, PYROXD2, HLA-DRB5, KICS2, PTMS,
MOAP1, MAN1A2, C2orf81, RTN4RL1, XYLT1, VGF, ZFYVE21, TRERF1, LRCH1, NPTXR, CLCN7, OLFM1, FMOD, CYP2R1, TBL1X, SATB2, ENPEP, GPR143, UBFD1, FBXW5, NMNAT2, SERPINB8, BASP1, IL6R, GPR65,
JOSD2, DPM3, CBFA2T3, TENM3, TRNT1, TUBD1, PRRT3, MYORG, STARD10, ENY2, APH1A, FLT3, RFTN1, NECAB1, METTL26, CDH18, APPBP2, KCTD15, LMX1B, SLITRK4, BMPER, SLC26A2, RARA, TTC8, ZNF114,
APMAP, MAST4, TMT1B, ARFIP2, SALL4, TGFB3, DTNA, ZHX3, ESPN, BCAS2, PLCB4, GPRC5C, IGSF9B, THOC7, HID1, ARSG, SEPHS2, EML6, NQO1, FBXL8, CACNG4, BNIPL, ASCL2, HTRA1, BCAS4,
SPATA20, PCMT1, PPM1D, ESR1, RAB30, GNPTG, CLCA2, WBP1, GPRIN1, TBX2, ATPAF2, SCARB2, PLA2G4F, SIDT1, IDNK, GMPR, LGI2, CRYL1, ACKR3, SNCG, MAGED4, KDM5B, RMDN1, TOX4, FCSK,
PGAM4, TYW2, KDELR3, IVD, TMEM187, MCCC1, FSIP2, MRPS21, ZNF217, NEXMIF, GALNT17, TRAF5, JAK2, GFRA1, NALF2, GBE1, FRS2, ZNF500, OTOGL, REEP6, RTL8C, ZNF512B, EIF4G3, SLC7A2, TMSB15C,
RBBP7, LEO1, TIMP1, ARMCX1, PRICKLE2, SLC24A3, CCDC47, MPP7, PGM5, NAGK, MMP24OS, ST8SIA6, AK7, SOWAHB, PKD1, TCF25, ZNF84, ATP6V0D1, PIK3R2, DOCK8, MPG, LUZP2, NBEA, DHRS4, SOX5,
FZD4, MGMT, LRRC15, SALL3, FHIP2B, AP1G2, ELOVL2, CHST10, KREMEN2, SLC2A4RG, IFI27L2, LIN7A, SYNGR2, SNRNP25, FECH, CALHM6, SACK1A, FSTL4, GATA3, NICOL1, ADAMTS15, UBN1, HLA-DRB1, TPD52L1, STXBP5L,
DPP7, XPC, LRP12, NRAS, ERV3-1, TRIM33, MCHR2, MRC2, GALNT6, COBL, MAB21L3, TSNARE1, GSN, RNF139, RALGAPA2, TINCR, CLTC, HUWE1, RLN2, SYT1, TMTC1, NOMO3, TOB1, SLC12A7, KRT8,
RAPGEFL1, CMBL, TMEM255B, GPR137B, MCCC2, ABCG1, DLL1, STX16, TRIP11, THNSL1, RHPN1, ADRA2C, P4HTM, MECOM, PLEKHH1, RHOBTB3, TOX3, ATP2A3, MALRD1, IGDCC3, BMP4, BRK1, SH3BGRL, MPV17, EMID1,
TUBA1A, FGFR4, SFXN2, MRPL57, SLC22A17, VPS37D, FMO5, PARD6G, PAQR5, SLC25A18, CD276, ADSS1, TMEM178B, ENPP1, RNFT1, TOM1L2, TAFA5, MAML3, PKIA, NEBL, GSC, KCNK6, DACH1, BAIAP3, ABLIM3,
TPI1, CDH15, RAP2C, SDC2, IL4R, RAB11FIP5, CELSR3, GOLGA8B, PCDHA11, COL2A1, THBS3, ADCY9, BMPR1B, SATB1, HMG20B, CST3, ERICH2, SIRPA, CDPF1, CDKL5, SLCO4C1, KIF5C, EFR3B, DAZAP2, TENT5A,
TLK2, CFAP276, SERF2, LRATD1, CPPED1, LFNG, ATP9A, RAB11FIP3, EID1, MISP, ATP9B, DLC1, KCNMA1, PTPRN2, GSTT1, AP4B1, CREB3L4, EMB, FGFRL1, PCDH10, LDB2, SFTPD, SLC38A1, ANTXR2, HS6ST3,
ENSA, PXMP4, FAM120B, KCND3, UPK2, ELOVL6, SIDT2, CA5B, PPP2R2C, PVALB, SHROOM2, GALK1, MROH1, ACAD10, TSHZ1, TSPYL1, TTC39C, KBTBD8, CDC42SE1, LMF1, ATG7, SPINT1, PHYH, PSMB4, NPAS3,
SGSM2, RETREG2, P4HA1, CRISPLD1, PPDPF, WFS1, BRINP3, GSTZ1, ZNF275, PFKM, SGCG, HSD17B10, CTNNA1, ERBB3, EME2, ARHGAP44, METRN, GNA13, ABHD2, CFAP99, NPNT, CCDC170, PERP, LAMP3, LRBA,
GPN2, ZG16B, ABCA5, ERBB4, METRNL, NPEPL1, MAPKAPK2, PLPPR5, FKBP11, FBP1, NDUFS2, PCMTD1, NRGN, RNASET2, SOX3, MXRA5, RAB18, ICA1L, RAB26, PRR15, PDE4DIP, ATXN7L1, OPLAH, SLC4A10, HAGHL,
TESC, SLC9A7, SMUG1, CYP4F22, RBFA, TMEM64, ABCG2, HLA-DQB2, LONRF2, RHCG, CALHM2, CDK4, SIAE, CCNG2, FLRT3, WDR6, ZNF652, SHPK, IFITM2, DEAF1, SEL1L, PRLR, ACAD11, EPM2AIP1, CHD1L,
ELOVL7, PCBD1, CDYL2, TDO2, TNFRSF10C, DERL1, DDOST, PRRT1B, KLK12, TCEA2, LRSAM1, FAM13C, SMG8, SIAH3, GAA, TINF2, TTC39A, ASTN2, CD63, HCN4, SELENOO, RGS17, B3GAT3, PGAP6, C12orf57,
PPP1R3D, CCND1, MYO5C, RPN2, GRINA, CASKIN1, ESYT1, CPZ, FAHD1, DSE, HOMEZ, CYB5D2, SAMD11, GRN, TSPAN4, FAXC, FREM2, OSR2, ASMTL, GALNS, PLSCR3, ACSS3, PKM, CNTNAP2, HBA1,
RETREG1, NDST2, ERBB2, ABHD15, GNB5, FBXW4, NEDD8, MTSS1, DBI, COL5A1, FAM171A1, ZNF595, GPR139, CFAP90, AACS, LDOC1, LRP10, VAPB, CD9, POLR2L, ROGDI, ZBTB42, TMEM231, MSRB1, SAMD15,
TMCC3, RAI2, TMSB15B, CRNKL1, CRACD, NADSYN1, PCDHAC2, NCSTN, XBP1, MYB, FBXL16, USP32, BRD3OS, PRDX2, TSPYL4, RAB21, SMIM14, ERCC4, CAMK2N1, TPO, PRR15L, TMEM229B, ZSWIM5, BAG3, LMCD1,
ZBTB4, ADIPOR2, ATF5, PEX11B, UBL3, ATP8A2, PISD, ITIH2, GPR39, EPN2, HSPA12A, NOVA1, FBXL15, SHISA5, RPRM, EFCC1, PRELID3B, PPIB, DNAAF8, UBA1, CA4, ACSS1, CRACR2A, RASA3, KATNAL2,
ABCA2, MDGA2, SDHC, TBX1, TNRC6C, SLC37A1, DNMBP, STMN3, FKBP4, ELOF1, BRSK2, TOB2, RGS11, BEX3, CHCHD5, MSRA, FN1, COPZ2, STRADA, CHTF18, KIF1A, COQ6, RAB5B, TOM1L1, ARL15,
ASB8, PSKH1, GPR173, NXNL2, NUCB1, DNAJC30, DOCK10, CIRBP, N4BP3, EMC2, PDLIM3, ARL8B, ISOC2, RAD51C, TMEM218, AJM1, SEC24D, ULK1, SLC7A8, C6orf120, GDAP1, CSNK1G1, SEMA6D, SRMS, MARCHF9,
DCP1B, ABCA3, CNNM1, SELENBP1, TCAF1, PDGFRL, ARFGEF3, G6PC3, CPNE3, SULF1, TMED8, NUCB2, SFXN5, TMSB10, SLC25A23, EVL, PCDHB3, DUSP13A, KCTD11, CTSL, ORMDL3, IGSF3, SFXN3, GUCY1A2, PDF,
MSRB2, RB1, MXD4, SHISA9, GALNT18, ANGEL1, TMEM43, ALDH6A1, GLB1L2, RNF180, TBC1D5, ASPNAT, MYO5A, CYFIP2, VWDE, SLC39A6, CADPS, TMEM132A, GFUS, PI15, PPL, PKIG, NRCAM, C1orf226, MBOAT7,
HEATR6, SKAP1, IRX4, STC2, MAF, NEB, NFATC1, REEP1, CPE, TMED10, ARSA, BCL2L1, SLC30A3, DOK7, TSPAN12, CCDC78, SLC25A1, KRT19, SMIM22, SSH3, ABHD11, TP53I13, PBLD, FUT8, ACAA1,
SMPDL3A, PABPC4L, SYNJ2BP, SUSD2, CLSTN2, HCN2, WWC2, AP5B1, WASHC5, RPSA2, PCDHA10, SLC27A6, ANO5, LGALS3, ATP8A1, GLDN, SLC43A2, PSMD6, SLC1A2, GPSM1, NNT, CCDC74B, AFF3, CCDC74A, GNAI2,
SPTSSB, KCNK13, RSBN1, SNX29, CELSR2, CACNB4, RIMS1, PGR, NME3, KCNK12, MPND, MRPL41, SYT3, QSOX1, FAM167A, TMEM45B, MAPT, TXLNB, BCL2, ERGIC1, NHERF1, SPATA18, TMEM25, UBL4A, EDA,
NOS1AP, NKD2, TMEM131L, PCP4L1, PRTG, GPX3, PMEL, STARD5, ZFHX3, ZFP90, VHL, NAAA, STUB1, FAM78B, KRT18, SH3BP5, ANKRD18B, RASGRP1, UAP1L1, KNDC1, NMNAT3, MYL6, HHIPL2, GULP1, RORA,
HSCB, RTL8B, SYTL2, TNK2, ABCB4, SEC23B, APH1B, ANKRD30A, SEPTIN8, SGSM3, MAGED2, CXCR4, CLU, CEP15, OS9, PLEKHF2, RHOT2, TSPEAR, USP8, SHMT1, GFRA3, WDR54, CHGA, MAPRE2, LRP2,
EPHX2, NCAM2, AKR7A2, CDIP1, EPHA3, MPPED2, AP5S1, RSKR, GPER1, APPL2, ZNF107, KRTCAP3, NEO1, CRABP1, AP1G1, RSPH1, ATOSA, NAP1L2, MOV10, GREB1, GGCX, CABYR, PEDS1, BBS5, HMOX2,
TTC6, GPR153, EHD3, EGFL7, RHOC, PCDHA8, TACO1, SPRYD3, ZBTB37, NR2F2, ZNF597, IDUA, SLC25A39, GJA3, ARFGAP1, SRRM3, DBNDD1, ARMC9, SLC16A2, PLXNA3, ALCAM, CHD6, IQSEC2, ZNF681, ADCY1,
P3H4, CFH, DENND2C, TMEM150C, RTL10, CTPS2, NLRP4, RXRA, KALRN, MEIS3, MAPRE3, PALM, TADA3, CHSY3, ANXA9, AREG, HAGH, PCDHA6, LARGE1, RAB32, SLC66A1, ERG, ARL3, GPC6, OVOL1,
DSCAML1, ACE, ETNK2, PREX1, CHN1, BMP7, PEBP1, TM9SF1, CD99, C2CD4C, PARP8, FIBCD1, FBXO4, NME1, ZDHHC2, MSX2, DEGS2, KIAA0319L, S100A13, NCOA3, DHX40, BTG2, SLC25A6, JPH3, TMEM150A,
PTGES2, MAVS, SLC6A4, EFNA3, LRPAP1, PRKD1, ENTPD5, ABR, PIK3R1, ZNF721, APBB2, GSTO2, ZNF687, PKIB, ETFB, DCLK1, FAM234B, BCHE, KCTD3, PRMT6, STK32C, EEIG2, ST6GALNAC2, FAM234A, PLEKHD1,
PNPLA4, PSMD4, TMX4, MTDH, SPTLC2, FMN1, KIAA0513, SLC16A6, NPDC1, TMEM26, ATP5F1E, KLHDC7A, HSD3B7, ARMCX3, PCDHB16, AMPH, LGALS12, PLEKHA5, KCTD5, LHX1, CHPF, TRIM37, SOX2, UBE2QL1, SLC75A1,
TRIM66, ELAPOR1, PLBD2, LPAR6, COL18A1, EPDR1, ACADL, STON1, BCAS3, SPSB4, COMMD3-BMI1, GASK1A, PPEF1, SACS, DNAJC22, CUEDC1, MREG, MLH3, FLVCR2, PLCB1, SPA17, IFI6, C19orf81, TENT5C, FBXO17,
ANXA2R, SPATA2L, TEX2, CD81, JPT2, NOMO1, BLVRA, TSKU, LPCAT1, UPK3B, ZNF75A, NME2, SARM1, NIPAL2, GHR, GUSB, CSDE1, GALNT14, DCDC2, PDZRN3, MLPH, DCAF5, SMG6, PSMC5, MIA3,
KCNJ8, BET1L, TMEM63C, LYPD6, MAN2B2, CLEC11A, SEMA3C, GNG13, LMNB2, CTSA, ITPK1, NUP210L, GSTM3, ZBTB40, NIBAN1, SMARCD2, SMOC2, FKBP10, PPM1J, ZNF516, PFKL, TM7SF2, ZC2HC1A, CDC50B, PTPN1,
WWC3, PARP11, RTL5, ANKRD34A, PCDHGA8, DPYSL4, CYB561D1, IGFBP2, ANXA6, PCSK6, HACD1, TBC1D30, STX6, FAAP100, SPRYD4, GTPBP6, GALC, ZNF596, ARF3, KCNH2, PCDH7, SUMF1, SUSD4, NELFCD, POF1B,
MAPK8IP1, UBALD1, DSTYK, FCMR, SETD7, ZNF804A, ACADSB, VWC2L, ARPP19, FAM181B, ESRP2, SCUBE2, FAM86B1, FAM110B, CHPF2, ITFG2, RPS6KB1, GUK1, RAB40C, CCDC159, PYCR3, APRT, CUL7, A4GALT, DCPH1,
ZMYND8, ZNF711, C12orf75, SLC9A2, SLC24A1, ALOX15, SPPL2A, ZFYVE28, SPDEF, CRELD2, TEKT5, CTNND2, UTS2R, HPGD, BMPR2, HPS5, TMED3, CLSTN3, KRT37, ATP5MC2, BRF1, PXMP2, ARMCX6, ATP5IF1, GLYR1,
SCN1B, TH, VPS18, SDK2, MPHOSPH8, TBC1D9, TSTD1, GCNT1, ZNF737, TAOK2, LMBR1, DDX43, HLA-DRA, TKFC, ALDH18A1, NCR3LG1

Down-regulated or lower (1511):
CORO2A, ZNF326, CDC20, MALSU1, MMP12, PPP2CB, C1RL, RTN4IP1, CARS2, OSER1, FOXC1, MAGEA6, POLR2C, PJA1, LPCAT2, EIF3M, LDHB, NDFIP2, PUM3, LTV1, MTMR2, PSMG2, PDCD2L, WNT7B, SYPL1,
COLEC12, NDC80, KLF8, VAMP7, RBPMS, ZRANB2, SH3RF2, TCP1, COPS8, MYO1E, SERBP1, RSF1, WBP11, KRTAP2-3, CAPRIN1, APCDD1, HLA-C, TPM2, CD82, KAT2A, CCDC88A, SNRPC, ARHGAP28, APOBEC3B, ATP1A4,
UNC13D, RAB6A, ELOF1, HMMR, LMO4, LIPE, CDKAL1, GUCY1A1, SIX1, RNF138, CPT1C, PANK3, SFMBT1, ARIH2, OSBP2, ZNF426, IFRD2, S1PR5, MRPL44, SEPTIN7, RCAN2, RAB5IF, ATP1B3, SREBF2, ARL16,
SMAGP, PLAAT1, SNRPA, RPL7L1, DNMT1, RB1CC1, HNRNPUL1, THOC1, TCIRG1, RAD23A, CRISPLD2, SF3A3, PDHX, ZFP42, FBXO2, SART1, DZIP1, NFYC, NIPSNAP1, TMEM156, PSMB9, FDFT1, RHEB, ZDHHC5, MAP7D3,
PGM1, FKBP14, SEC14L3, SEPTIN6, PAK1IP1, HAUS7, MARCKS, DTX4, MEX3C, CLPTM1L, THAP4, SMC6, KIAA1191, SIK2, ECSIT, DDX56, MRPL21, VPS26A, TTLL4, HJURP, GJC3, KTN1, YKT6, MRPS17, FMNL2,
RAD21, PM20D2, PABPC4, FOXB1, DR1, EN1, TRMT6, CPSF3, SEC14L2, MAGEA12, CTPS1, METTL4, TIMM10, ETV6, INTS11, ANKRD13A, TRIP10, LRRC42, SLCO3A1, ACTN4, TUBGCP3, PDLIM7, EXT2, VAPA, EIF2B3,
KLC3, GNL2, YWHAH, NR2F6, MDFIC, MAT2B, UGT8, SDC1, CLDN8, TTC4, NKX1-2, CAMK2G, MTPN, PLCE1, LAMA4, BRIX1, SLC16A5, FLOT1, RHOT1, ETHE1, CCDC91, MRPL4, SDF4, SLC38A1, USP24,
PLS3, HUNK, SLC6A14, CNN3, RASSF9, PGLS, ZSCAN18, LIG4, SAA2, HDAC8, EXOC2, PDGFC, PRPF38A, ISYNA1, GINS4, ZC3HC1, PHF19, GADD45GIP1, PACSIN3, NFE2L2, USP33, DNAJB11, KRT7, NAP1L5, WWTR1,
HDGF, RPP40, TRPM2, COLGALT1, SEC61G, DMD, ABI2, SLC16A1, ADCYAP1, MYO18A, YES1, RRP1B, PCDH1, CEBPZ, SWAP70, ITPA, BAG6, SLC6A2, RCAN1, PPP2CA, MIER1, S1PR2, GUCY1B1, APOBEC3F, BACE2,
TNS3, EIF3B, EPHB2, PLRG1, PPP4R1, DOCK9, TNFAIP8, PPP1R1B, SLC44A2, NRDC, ERI3, DNAJC24, DONSON, RRP9, PPP1R7, ZNF470, LIMCH1, RARRES1, CD44, STING1, SH2B2, CES1, ATP6V0A4, DNAJC2, CMTM7,
KLRF1, SERINC1, KPNA4, KCNC4, ANKH, CCDC124, SKA1, HSPA13, VBP1, VGLL1, ABHD8, OSTF1, NFKBIB, USP28, STOML2, MEAF6, ACTL6A, S100A6, GPR161, MFAP3L, ZFAND5, ATP6V1B2, UBE2L6, CNTLN, PSMA3,
EFNB2, ARMC10, PHC2, HSPH1, NEK2, FAF1, CCT6A, SLC12A2, PITPNM1, TMEM100, MYO9B, EZH2, GHDC, IL18, SLC28A3, RBMS1, IFNGR1, ADGRE5, HOMER3, POLR2F, AKR1C2, CTSZ, CMTM8, CAVIN1, OLFM4,
EMC10, ANKLE1, TIMM17A, NPAT, MRPS22, STAT6, R3HCC1, TRIM44, ADPRS, PSG8, PSIP1, SYCP2L, ZFYVE9, DSG2, COMMD9, ANPEP, PIGK, HSDL2, MAP3K20, SOAT2, ESRP1, PTS, STAT5A, CDIN1, MED19,
TGFB2, MAST2, ISLR, LSM14A, ACSS2, TFPT, SP100, NCCRP1, TRIM26, TFDP1, MRI1, SHFL, SNTB1, LGALS3BP, ETV4, TRIM29, ARRB1, SPATC1L, ERAP1, APP, KCNK2, SMIM29, TIMP3, GATAD2A, TSPAN6,
GPRIN2, ARG2, TPM4, NUDCD3, CFDP1, KLF5, FAM229B, ADORA2B, ECT2, DMKN, HLA-A, ARL4C, AUTS2, THAP12, DNAH11, PLS1, ZZZ3, PTPN20, ID4, DAPK1, ITM2C, ACTN1, UROD, PARP3, MGAT4B,
PRKCI, PLAAT3, ATL1, MTFP1, ZNF875, NUP155, IPO5, ORMDL1, ZNF22, ACAA2, SH3PXD2B, NIPSNAP2, CCDC28A, ZFP69B, ZNF98, MAGEA2, MYO10, CLDN10, SOS1, GMDS, GABARAPL1, PSMB7, GART, SRPK1, MRPL37,
CDK5RAP1, SLC6A11, RNMT, PDZD2, MRPS24, GAS7, TSPO, PPP3R1, DNAJB1, SNCA, HYCC1, CMTM6, ZNF793, SAC3D1, VTCN1, PLSCR1, PARP2, ZNF260, LANCL2, EFTUD2, ENPP4, SRP68, CDC42EP3, CKAP5, PALM2AKAP2,
CEP57L1, DPEP2, DDA1, EEF1AKMT4, EPHB3, SHB, POLR2H, GNAO1, GAB2, RBMX, CYBA, ALDH1A1, TMEM40, MIURF, SMIM13, PALMD, ZNHIT6, MTAP, COQ3, BIRC2, PPY, BABAM1, TUBB, EXTL3, S100A9,
SSR3, ZBTB38, ARF4, GLS2, CLTA, ENOX1, TTK, CEP76, GRK6, NMT1, AKIRIN1, ARID5A, TRIM6-TRIM34, HDAC5, GBP1, STX10, ZNF672, UBL5, AQP4, WDR74, PCLO, PLEKHS1, MAGT1, PATL1, PRKCQ,
BRMS1L, NOL7, STEEP1, CHODL, GNG5, AGPS, AP1S3, H2AZ2, TMEM123, SGK1, TPM1, MRPL12, RBFOX2, DENND11, ERC2, ZFR, KIF18A, ZNF221, NT5DC2, DUS4L, RAP2A, CALD1, HFE, DCPS, TYK2,
TMBIM1, ZNF512, IMPA2, TRIM38, MOGAT1, TRIB2, RALY, MRAS, UQCRFS1, TRIP6, SNX18, SSRP1, KIF2C, ST3GAL4, KYAT3, IL27RA, ZNF185, PPARA, WT1, APOL3, SH3RF3, TM9SF2, CENPA, RINL, ITGB8,
F2RL1, VCL, MTF2, MRPS15, C5orf22, MRPS6, POPDC3, EGFR, PHIP, EPHX1, MPG, DCUN1D5, HINT1, YRDC, MMP25, KRI1, TMEM38A, PLIN4, APOBEC3C, DUSP12, PKN1, KCTD1, SAP30L, SLC25A5, PDCD10,
ZNF835, ARHGAP29, PSME3IP1, AMOT, S100A4, ARSK, MAPK8, NPPC, ADCY7, FBXO7, CENPV, U2AF1, CLIP2, ASXL1, SH3GLB1, NOC2L, SOX11, PLPP3, HDAC2, CYP27A1, GCFC2, MAPKAP1, NDUFS6, UBL4A, TRAPPC3,
KLHL7, ZBTB24, GMNN, AIMP2, RASSF10, DEPDC7, C6orf15, ARPC1B, SELENOF, TAF6, UGP2, ZNF367, TUBGCP4, DTYMK, SMOX, DNAJC13, APOL6, PSME3, HS2ST1, FASTKD4, ZW10, TRIM27, CILP2, ABCD3, SIPA1,
FARS2, CEACAM19, CD164, FXYD5, DEPDC1, PRRC2A, PRKAA2, B3GNT9, CDC16, COA7, XXYLT1, C2CD3, KIAA0586, CKS2, BARX2, DLGAP5, FNBP1L, CEP70, SUMO2, MAPK13, SVEP1, SLFN13, ANXA11, SAMD1, EIF3K,
TES, NTN4, UQCRH, JADE2, GMPS, CDC42SE2, NSFL1C, DLL3, LRRC61, ZNF415, LEMD1, GNL1, DNM2, SRI, AKT3, CFAP298, GNB4, MRPL39, KIF20A, ACTR6, FTH1, ABCF2, PLCG2, TTLL7, CACHD1,
PTPN14, ZNF519, CCZ1B, ARMC8, AIRIM, GALM, SMIM12, U2AF1L4, ARHGAP31, PSMD8, B3GNT3, TFCP2, IRX6, CNOT1, KXD1, PLXDC2, PITX1, TFG, FAM3A, SYNCRIP, FGD6, IFTAP, EXOSC7, FUT9, GPANK1,
DDX52, KLK6, KLHL13, RBBP4, ARPC1A, FXYD3, VCF1, VSNL1, PLAAT4, YBX1, ATG4B, PPME1, ABCB7, PROC, COQ2, WLS, IFNAR1, FDX1, ELF3, PCID2, VANGL2, FOXO1, SPDL1, RUVBL1, CUL4A,
ZFP69, CCDC82, RIPK4, BLTP3B, MCU, NRTN, ZPR1, LEPROTL1, FHL2, ASCC1, EXTL2, ACTR8, INTS10, ELOA, ARHGEF3, MPLKIP, CPSF4, ARHGEF9, SAV1, IL22RA2, TCF7, BICC1, FRRS1, PEPD, NEFH,
STMN1, GCDH, PDAP1, AXIN2, EIF3G, DLG1, TMEM237, INA, STIM1, CYYR1, INAVA, ALKBH3, PITPNB, USB1, GARIN5A, SLC35A3, IRF1, GTF2B, DNAH14, PITHD1, RAB20, ITGB6, SSBP3, RIN3, TAX1BP1,
DBNDD2, RYR1, LHFPL6, TMEM52B, APOL1, ST6GAL1, SEC14L5, CSTF2T, TMX2, ZNF90, ZNF649, NLRC5, C1GALT1, ZNF644, MAGEA3, GNL3, ACADM, ZNF713, CDS2, NKAPD1, PLEKHF1, KRT4, PIK3R4, RARRES2, EHF,
ZNF469, PSG5, TNFRSF21, VOPP1, YBX3, RABGGTB, TDP2, GLT8D2, SLFN12, UPF3A, YIPF6, DNAJC21, IGF2BP3, SRD5A1, GABRA3, FANCE, EIF4A2, SKAP2, PRPS1L1, NSDHL, SLMAP, ZNF518B, IDH1, LPGAT1, ZNF529,
POLR1F, HBS1L, PDE5A, C21orf91, MCUR1, JPH2, EI24, RTCA, NAMPT, CITED4, NOSIP, KCNN4, FARP1, FBLN1, CKLF, RPP30, TM4SF1, TDRP, SNU13, PRPSAP1, TBC1D1, MAML2, GJA5, HSPBP1, SLC4A11,
GSDMD, VILL, BMP5, LIN9, NUP93, ZNF146, TBC1D4, PPP2R5D, PLAUR, EEF1E1, NAA50, CWF19L2, S100A7A, RAB11FIP1, ALG3, COPS7B, CHST3, LZTS3, ZMPSTE24, TXNDC5, CYB5R4, CDC37, MIMS1, VPS35, CHCHD2,
PMEPA1, NOL8, SWI5, RNF217, ALG14, ZSCAN1, PADI2, PPIE, S100A7, FBLIM1, EPC2, GCNT2, NEURL1, PRNP, CADM4, NPM1, ZNF532, MMP7, GDPD5, DNTTIP2, ABCF2-H2BK1, BIRC3, LRRC8D, METTL2B, THBS1,
UBE2J2, CNST, ARMC6, U2SURP, RFC4, OAF, LIPG, DENND6A, HMGA1, ANKRD13C, RBM26, TRIT1, ZNF227, UBE2D2, NAA10, ENDOV, COQ8A, SRFBP1, S100A8, IGFBPL1, BMS1, SEH1L, ZKSCAN5, SUPV3L1, AASDHPPT,
HSPG2, PSMD13, HEATR1, NFU1, RGS2, SLC34A2, USP21, NUP133, CYP1B1, C1orf52, DSC3, ATG3, CEP41, FUT3, ZNF568, PARP9, CLEC7A, ZMYM4, PVR, UBXN11, UBASH3B, ST8SIA1, HSP90AA1, BAIAP2L1, ASRGL1,
DKC1, MRPL18, CCDC86, KCTD14, AHR, NKX3-1, RHBDL2, ICMT, IFITM1, FOXQ1, SEPTIN10, OSGEP, CAP1, KLHL5, CBR1, C9orf40, ZFP91, SPRED1, RAVER2, VPS26C, FAM32A, SIRAL1, B3GNT7, LGR4, TIMM50,
STAT3, BUB1B-PAK6, AFAP1L1, GNPDA1, PAFAH1B3, ARHGEF5, DDAH1, TRMT11, DIPK1A, STIP1, RNF220, KIF4A, NLRX1, THSD7A, PRPF40A, KIAA1549L, TRIP12, HOXC10, CCNB2, TMEM230, ZDHHC3, CDC25C, USP25, DDX10, TLX3,
ZNF569, SLC35A5, GPRC5B, CDCA7L, CCHCR1, LDLR, COA1, SUGT1, PSMC3, HOXC12, SF3A1, SMAD1, MVP, CYCS, SEPTIN2, TMEM38B, COMMD2, PSMC2, QSER1, SNRPB, VDAC3, ZFP28, SUPT3H, EIF4A3, STEAP4,
MED12, LIMA1, SLC71A1, EBNA1BP2, FTHL17, APPL1, TEX9, SLC20A2, RAB12, DEPP1, SMARCC1, CCDC50, PCNP, PWP2, SIGMAR1, EMD, TIMM8B, PARP10, STAC, NT5C3A, PITRM1, IRAK1, TMEM161A, ZNF428, CAPN2,
ARL2, RND3, VARS1, ICAM1, PSMA2, DHX36, RTN3, SH3PXD2A, RORA, PNPLA6, HLCS, ACOT1, FXR1, RNASEH1, RALA, NSD1, MED8, RIOK1, PELI1, CEPT1, TOP2A, NCBP2, SRPRB, RNGTT, CAB39,
HBP1, ZFP30, NUPR2, CASP10, NMI, RAB23, B2M, BTG3, DHRS3, EFHD1, CNBP, SLTM, RBMXL1, VWA2, ZNF45, SLC10A3, BRWD3, NCOA7, GRAMD2B, HSPD1, MRPL38, HNRNPU, ANKMY2, RAB8A, ACSL4,
LPAR3, NDC1, SLFN11, ITSN1, TOX, C2CD2, API5, BCL11A, SPNS2, UBAC2, YWHAE, EXOC5, PSMB8, HORMAD1, NDUFS5, TRIM14, GABPA, BRD7, MMACHC, ILF3, CELF2, CASP4, PAQR3, GNG12, PTTG1,
EIF4G2, B3GALT6, TMEM87A, MRPL34, TCN2, FLRT2, TMEM14C, ARHGEF7, CNOT8, TRIM47, TEX30, ITGB3BP, PROM1, ZNF148, TLN1, CENPF, GARRE1, COTL1, RCAN3, SPIN4, NFIX, EHBP1L1, WNK2, ZNF883, ACOT13,
ENG, ALG6, ATG5, KPNA3, SRP9, PRKAG2, C22orf23, FBXL12, SLC25A15, CISD1, DENND2B, RAVER1, RBM42, SASS6, RPS6KA1, ITGA9, RPL39L, REXO2, LARS1, TTYH3, DROSHA, RNF145, FUOM, HLA-B, SSX2IP,
MZT1, DIXDC1, DIAPH1, HMGN4, PRR3, FDX2, EXOSC5, CNN2, FERMT2, L3MBTL4, SLC5A1, SENP2, FOXI1, BST2, DNAJA2, LAMP1, INTS7, MAGOHB, AURKAIP1, TLE4, SPAG16, MKLN1, YAP1, AMMECR1, LXN,
CDYL, CTSC, RYK, KCTD9, UCHL1, ZNF135, REPS1, LYNX1, CRYZ, NOC3L, RLF, HMGB3, MEST, HSP90AB1, MTCH1, BORCS8-MEF2B, KRT15, STK24, CUL3, IFRD1, DLAT, EXO5, KRT38, PSMD2, STAG2,
USP14, BUD31, IPO8, BRCC3, FNDC3B, GOLM1, SNX8, G3BP1, ANKRD10, BIN2, RECK, BZW2, ELL2, PRRG1, SLC1A6, NXN, BTN3A3, KANSL1, KCNS1, ST6GALNAC5, RUNX3, CSAG1, CHEK1, NUP42, SMAD2,
LSM2, FBL, ADORA2A, JADE1, PTH2R, DNAJA1, DRAM2, RPF2, CPVL, KCTD20, RPL5, WDR12, NRSN2, PTBP3, CASP3, ABLIM1, PLK1, ALKBH8, ITGA6, FGFR1, RBM7, UBA3, CHORDC1, NCEH1, AP1M2,
SEMA3E, FOXO3, FBXO9, PCDHB11, TOMM5, NUP43, ENAH, ATG4A, TPST2, AHI1, CPNE8, ATP6V1B1, PPP2R1B, XPO7, KDELR1, DDHD2, ZNF677, ICE1, PTPN2, SKIC3, CMPK1, DDX18, PNPLA8, PGM2L1, SLC12A4,
EIF4E2, ZNF582, MRPL32, MRPL3, CCNQ, CCSER2, VPS41, KPNA1, DMRTA2, RAMACL, CYP2S1, SACK1F, IL17RD, CCNB1, SAE1, PKN2, UBA2, HEATR3, ETF1, CTNND1, NPM2, CTDSPL2, NLRP2, PGK1, SET,
SACM1L, IGF2BP2, GCLM, ATP5PO, MARK4, IDH3B, BTN3A1, ST3GAL3, AGPAT1, CXADR, CTDSPL, KLHDC10, IRS2, RANBP1, RAB3GAP1, DLX3, MVB12A, SLC18B1, DTX3L, YWHAQ, SLC28A1, BIRC5, CSNK2B, PCCA, NRK,
WIPI2, PMPCB, POU4F1, TUT4, C8orf33, ABHD13, CXXC1, RERG, MYEOV, CSAG3, IGFBP3, RASSF3, KRABD1, RANBP9, VSTM2L, PPT1, KRT9, RBX1, WNT6, BTN3A2, MYL9, NUDT21, HMGN3, ETV1, GPR180,
SUPT5H, DEK, BLACAT1, TFAP2A, ZNF502, TRIM4, USP1, TPD52, CASC3, WWC1, TECR, RELB, SUCLA2, CFAP20, SLC4A4, PSMG1, MRPL40, ZNF362, DPH2, KRT23, MBNL1, ALKAL2, ABCF1, ACTR3, SQSTM1,
CSNK2A2, GPSM2, LBR, TARBP1, POT1, ATG4D, TMEM50A, MAP1S, PDE6D, PPIH, PTCHD1, NAV1, CUL5, ANTXR1, TP53, FAM3C, TRPV6, PRSS12, KLHDC8B, COG5, NT5C3B, SCAF1, CNKSR2, PSMD1, RASGEF1B,
UPF3B, TPP2, EVA1A, RAB6B, NOP56, MRPL11, SINHCAF, ING1, SPRY2, GRK5, NTRK2, TLCD4, KHDRBS1, LAS1L, ZNF300, DDX1, PRICKLE1, RCOR2, SDHD, SLC45A3, CDCA8, SCLY, ZNF667, LOXL2, BUB1,
OBI1, CCT5, ZFTA, NFE2L3, PSG6, TLR6, PLIN2, RIMS3, DBN1, GLMN, EEFSEC, AK2, LOX, ZNF71, ATP2C1, CALU, UTP11, PGBD1, MAPK12, INSR, POU2AF2, ZBTB18, LRRC8B, SCMH1, NUDCD2,
NYNRIN, OIP5, GLYATL2, KEAP1, QPRT, CENPW, CBLL1, MYCBP, UPP1, HMGB2, HOXB4, SLC25A19, SLC35F2, TNPO3, PTMA, GOLT1B, DESI2, BAG2, HNRNPUL2, LY75-CD302, ZFP82, BYSL, HSPE1, AGFG1, NCAPG,
SLC39A14, CCT8, PNMA8A, PTK7, PDHB, GLIPR2, POLR1E, SMG9, LRRC40, SP6, OGFOD1, CD320, ARHGDIB, ODF2L, TMED5, BPGM, IFNGR2, NEK9, PSMB2, ZNF528, SLURP2, SANBR, AK5, PRMT2IP, TMEM161B,
SPOCK2, TGFBR2, OSBPL1A, S100P, PPAN-P2RY11, TAF1D, HNRNPA2B1, SMARCA1, MX1, ADGRF1, HSD17B2
